Gene set: Il-12 Abrogates Calcineurin-Dependent Evasion GSE130272 1
Species: Mus musculus
Database: Enrichr library RNAseq Automatic GEO Signatures Mouse
Study: GSE130272
Set type: genes differentially expressed between conditions of a GEO RNA-seq study

Up-regulated or higher (250):
1110032F04Rik, Acp5, Adgrf1, Ankrd26, Anp32e, Arhgap5, Arhgef9, Asap2, Asf1b, Asph, Atad2, Atp1b3, Rad54l, B3gnt5, Bend4, Birc5, Bmal1, Bmpr1a, Brca1, Brip1, Bub1, Ca3, Camk2n2, Cask, Ccna2,
Ccnb2, Ccne1, Ccne2, Cdc26, Cdc45, Cdc6, Cdk1, Cdk2, Cdk6, Cenpe, Cenph, Cenpk, Cep76, Cks1b, Cnot6, Cntln, Coxfa4, Cpne3, Cript, Cryz, Cstf2t, Ctdspl, Ctnnd1, D630039A03Rik, Dbf4,
Dclk2, Dcp2, Dctd, Dennd5b, Dhfr, Dlg2, Dlgap5, Dnajc9, Dock7, Dpy30, Dut, Efhd1, Eif5a2, Elof1, Epb41l5, Erc1, Ercc6l, Esco2, Etfa, Exosc3, Exosc8, Fech, Fgf13, Fignl1, Filip1,
Fzd6, Gas2, Gins1, Gkap1, Gm13167, Gm13237, Gm28661, Gm8203, Gm8369, Gnai1, Gsn, Gtse1, H2az1, Hat1, Hells, Hirip3, Hmgb2, Hmgn2, Hmmr, Hnrnpab, Cpd, Hook1, Hspa4, Hspd1, Ifi208,
Ighv5-2, Itga5, Kbtbd11, Kif4, Kifap3, Klhl9, Knstrn, Kntc1, Lgr5, Lhx2, Lig1, Lrrc4c, Mad2l1, Magi3, Med1, Megf10, Mex3a, Mrpl18, Mrpl22, Mtap, Mtx2, Mybl1, Mycbp, Myo10, Naa50,
Nasp, Nbn, Ncapg2, Ncbp2, Ndc1, Ndufs5, Nebl, Neto2, Nkd2, Npm1, Nudcd2, Nup43, Odad4, Orc1, Osr2, Paics, Pakap, Pank3, Pask, Pbk, Pcgf6, Pclaf, Pcna, Pde10a, Pde5a,
Pde7a, Pdzd2, Pidd1, Pja1, Plxdc2, Plxnd1, Pogk, Rpa2, Popdc3, Ppp3r1, Prdm5, Prdx1, Prim1, Prl2c5, Psma1, Psmc1, Psmc3ip, Psmd7, Ptges3, Ptgr1, Ptk2, Ptma, Ptpn22, Pttg1, Rad50,
Rad51ap1, Rag1, Rag2, Rai14, Ran, Ranbp1, Rars1, Rbbp7, Rbpms, Rdh10, Rfc3, Rfc4, Rrm2, Rtn4rl2, Ryk, Sanbr, Sapcd2, Satb2, Sbf2, Sema5b, Ska1, Skp1, Skp2, Slbp, Slc16a1,
Slc22a15, Slc25a13, Slc30a5, Slc35f3, Slfn10, Slfn3, Sms, Smtnl2, Snrpd1, Snrpf, Snrpg, Spdl1, Spry4, Srsf7, St3gal6, Stau2, Stmn1, Suclg2, Suv39h2, Syne2, Tbx19, Thbd, Tmem98, Tnfrsf19, Tnnt2,
Tpm4, Tpx2, Trappc2b, Trgv2, Trib2, Trip13, Ttf2, Txn1, Ubqln2, Uchl1, Vash2, Vdac1, Vipr2, Wapl, Wdhd1, Wdr76, Rad51, Zbtb10, Zc3h12b, Zcchc10, Zdhhc15, Zdhhc2, Zfp462, Zfp704, Zswim6

Down-regulated or lower (250):
Ugt1a7c, Zfp709, Arid5b, Cc2d1a, S1pr1, Nt5dc3, Zpld2, 1700048O20Rik, Itgal, Slamf7, Gga2, Plxdc1, Slc37a2, Atf3, Actr3b, Xlr4b, Il18rap, Gbp2, Cacna1h, B4galt1, Gbp5, Arl4c, Sytl1, Slc52a3, Gpr132,
Atp2a3, Bhlhe40, Rap1gap2, Abhd2, Slc2a6, Pde4dip, Zfp827, H2-Q6, Tbc1d16, Abcc1, Gask1a, 2510002D24Rik, Arid5a, Prickle3, Zfp882, Lhfpl1, Prex1, Eeig1, Card11, Pmepa1, Fgd2, Myof, Ros1, Plek, Nyx,
Fam234b, Cyp4f18, F830016B08Rik, Tpp1, Plxnb2, Hdac11, Armcx6, Prkcq, Spib, App, Gldc, Jcad, Ikzf3, H2-Oa, Ly6a, H1f0, Zbp1, Bank1, Sult1d1, P2ry10, Pik3r5, Socs3, Tle5, Nlrc5, Mmp8,
Inpp5a, Ighg2b, Igkv3-4, Shisa5, Lynx1, Tmem108, Pinlyp, Ltbp2, Zfp831, Sorcs2, Col6a6, Emid1, Cyyr1, Kirrel1, Blk, Cybb, Tlr7, P2ry13, Irgm2, Sln, Ctse, Zfp551, Tmc7, Gm12185, Vav3,
Bcar3, Sema4b, Gramd2b, Padi2, Cdh17, Igkv3-7, Grb7, Abcg1, Evl, Syndig1l, Epha2, Olig3, Npc2, Serpina3f, Arpp21, Cd74, Cd82, Psd3, Zc3h12d, Fgl2, Unc5cl, Pim1, Ltb, Lta, Bag3,
Myt1l, Ppt1, Gng12, Iigp1, Slc25a35, Pygl, Smap2, Espnl, Ece1, H2-K1, Ntpcr, Unc93b1, Trgc4, Scml4, Afap1, Adgrl3, Hivep3, Sik1, Tmem176b, Il2rg, Tgtp1, Iglc3, Hsd11b1, Tenm4, Csf1,
Lifr, Txnip, Il2ra, Cish, Phf11b, Pcdhga7, Tnfsf10, Themis2, Fcmr, Ctla4, Trim30c, Ms4a1, Zmat3, Dnase1l3, Gbp4, Iigp1c, Aim2, Sertad4, Gimap4, Cxcr5, Pde9a, Odaph, Cfap46, Fxyd5, Trgc2,
Rasgrp1, Mien1, Ccnd1, Slfn5, Gbp6, Ace, Icam1, Csf2rb2, Sft2d2, Usp43, Nlrp1b, Slc27a1, Zfhx3, Cacnb2, Irf1, Tnfrsf11a, Hspa12a, Fam169b, Cdk17, Hip1r, Il10ra, Tlr9, Scd1, Cd274, Mgrn1,
Ddx60, Mpeg1, Gm525, Lck, Trp53inp2, Tgtp2, Cacna1i, Cav2, Gimap3, Tbxa2r, Hemk1, Gm4841, Retnlg, Igkc, Cdhr2, Zmat4, Igtp, Samhd1, Smpd1, Hpse, Kcnb1, Ackr2, Itgb2, Stat1, Sox6,
Xbp1, Pld4, Lrrc32, Pik3r4, Sema4a, Cd2, Kif21b, Zfp521, Slfn2, Snx29, Csgalnact1, Csf2rb, Btg2, 1600014C10Rik, Slc9a2, Bcl2l11, Ccn3, Capn5, Pgf, Coxfa4l3, Tmem67, Slc49a4, Scd2, Lmo7, Gns
